Organism: Homo sapiens
Source: Enrichr library LINCS L1000 Chem Pert
Set type: genes differentially expressed after treatment with a drug or compound
Resource: https://clue.io/

Up-regulated or higher (65):
ACKR4 ACSBG1 ADAMTS7 ADCY9 ADCYAP1 ADH5 ALOX5AP ARHGAP35 ARID5B ASMT ATF7IP ATP2B1 ATRX BAIAP2 C6orf47 CA5BP1 CALU CCDC144A CD84 CDKN2A CEBPD CFH CHEK1 CIB2 CLCN7
CST8 CTBP2 CYP2R1 DNMT3L DOCK2 DYNLL1 ETS2 F11R FBXO11 FERMT2 GPR161 HEXA INF2 ING1 IVD KLF9 MARS1 ME2 MNAT1 MOG NEU2 NOTCH1 NR4A3 NUP210 PAFAH1B1
PAPOLB PAX8 PIGB PKP3 PLS1 PRKAG2 PROS1 PTPRB PTPRC SPAG4 TRAPPC6A UBE2J1 ZW10 ZWILCH ZWINT

Down-regulated or lower (129):
- COMMD4 (COMM domain containing 4)
- KIF14 (kinesin family member 14)
- CLK4 (CDC like kinase 4)
- EED (embryonic ectoderm development)
- ADGRE3 (adhesion G protein-coupled receptor E3)
- ACTR5 (actin related protein 5)
- CDHR5 (cadherin related family member 5)
- CRYBB1 (crystallin beta B1)
- LINC00652 (long independently transcribed non-coding RNA 652)
- GK (glycerol kinase)
- ARMC8 (armadillo repeat containing 8)
- ADSS2 (adenylosuccinate synthase 2)
- PLXNB2 (plexin B2)
- DENR (density regulated re-initiation and release factor)
- GPATCH3 (G-patch domain containing 3)
- SMNDC1 (survival motor neuron domain containing 1)
- DUSP3 (dual specificity phosphatase 3)
- CDKN2D (cyclin dependent kinase inhibitor 2D)
- ATP5MJ (ATP synthase membrane subunit j)
- AMH (anti-Mullerian hormone)
- ANKHD1 (ankyrin repeat and KH domain containing 1)
- PSMG1 (proteasome assembly chaperone 1)
- DBN1 (drebrin 1)
- ANKRD2 (ankyrin repeat domain 2)
- IKBKE (inhibitor of nuclear factor kappa B kinase subunit epsilon)
- CDC27 (cell division cycle 27)
- ARHGAP26 (Rho GTPase activating protein 26)
- C2CD2 (C2 calcium dependent domain containing 2)
- GNB3 (G protein subunit beta 3)
- ARHGAP25 (Rho GTPase activating protein 25)
- APPBP2 (amyloid beta precursor protein binding protein 2)
- COX5B (cytochrome c oxidase subunit 5B)
- COL5A1 (collagen type V alpha 1 chain)
- NR4A2 (nuclear receptor subfamily 4 group A member 2)
- FUBP1 (far upstream element binding protein 1)
- EGFR (epidermal growth factor receptor)
- ARHGEF40 (Rho guanine nucleotide exchange factor 40)
- CHIC2 (cysteine rich hydrophobic domain 2)
- FOLH1 (folate hydrolase 1)
- GDF2 (growth differentiation factor 2)
- RECK (reversion inducing cysteine rich protein with kazal motifs)
- WASF3 (WASP family member 3)
- AMD1 (adenosylmethionine decarboxylase 1)
- GAS7 (growth arrest specific 7)
- TIMM17B (translocase of inner mitochondrial membrane 17B)
- DDX27 (DEAD-box helicase 27)
- CACNG2 (calcium voltage-gated channel auxiliary subunit gamma 2)
- CRB1 (crumbs cell polarity complex component 1)
- DCAKD (dephospho-CoA kinase domain containing)
- HCG4B (HLA complex group 4B)
- HGF (hepatocyte growth factor)
- ATP6V1D (ATPase H+ transporting V1 subunit D)
- IL27RA (interleukin 27 receptor subunit alpha)
- PTMA (prothymosin alpha)
- GMPR2 (guanosine monophosphate reductase 2)
- H2AC8 (H2A clustered histone 8)
- POLD4 (DNA polymerase delta 4, accessory subunit)
- TGFBR2 (transforming growth factor beta receptor 2)
- CES3 (carboxylesterase 3)
- GNAI1 (G protein subunit alpha i1)
- CIAO3 (cytosolic iron-sulfur assembly component 3)
- ELK4 (ETS transcription factor ELK4)
- CCNC (cyclin C)
- ITCH (itchy E3 ubiquitin protein ligase)
- FGF18 (fibroblast growth factor 18)
- ATP8B2 (ATPase phospholipid transporting 8B2)
- CTRL (chymotrypsin like)
- CNOT4 (CCR4-NOT transcription complex subunit 4)
- GUCY1A2 (guanylate cyclase 1 soluble subunit alpha 2)
- GABRG2 (gamma-aminobutyric acid type A receptor subunit gamma2)
- EFCAB14 (EF-hand calcium binding domain 14)
- MYL9 (myosin light chain 9)
- COA1 (cytochrome c oxidase assembly factor 1)
- BACH1 (BTB domain and CNC homolog 1)
- BCL6 (BCL6 transcription repressor)
- FXYD7 (FXYD domain containing ion transport regulator 7)
- CDC16 (cell division cycle 16)
- AMBRA1 (autophagy and beclin 1 regulator 1)
- ARL1 (ARF like GTPase 1)
- WNT7A (Wnt family member 7A)
- CDC14A (cell division cycle 14A)
- DSP (desmoplakin)
- AKT1 (AKT serine/threonine kinase 1)
- ADGRA2 (adhesion G protein-coupled receptor A2)
- ZC2HC1C (zinc finger C2HC-type containing 1C)
- C7 (complement C7)
- CD47 (CD47 molecule)
- IL17RC (interleukin 17 receptor C)
- CGREF1 (cell growth regulator with EF-hand domain 1)
- ADCY1 (adenylate cyclase 1)
- HLA-DRA (major histocompatibility complex, class II, DR alpha)
- IL1B (interleukin 1 beta)
- GPX7 (glutathione peroxidase 7)
- FTCD (formimidoyltransferase cyclodeaminase)
- CACFD1 (calcium channel flower domain containing 1)
- LAGE3 (L antigen family member 3)
- APAF1 (apoptotic peptidase activating factor 1)
- KIFBP (kinesin family binding protein)
- DEGS1 (delta 4-desaturase, sphingolipid 1)
- GFI1B (growth factor independent 1B transcriptional repressor)
- PAFAH1B3 (platelet activating factor acetylhydrolase 1b catalytic subunit 3)
- SPTAN1 (spectrin alpha, non-erythrocytic 1)
- C6orf62 (chromosome 6 open reading frame 62)
- EID1 (EP300 interacting inhibitor of differentiation 1)
- ABHD2 (abhydrolase domain containing 2, acylglycerol lipase)
- COL4A6 (collagen type IV alpha 6 chain)
- ARF6 (ARF GTPase 6)
- PIP4K2B (phosphatidylinositol-5-phosphate 4-kinase type 2 beta)
- TADA3 (transcriptional adaptor 3)
- GTPBP4 (GTP binding protein 4)
- CD164 (CD164 molecule)
- CASKIN2 (CASK interacting protein 2)
- CDKL5 (cyclin dependent kinase like 5)
- SYNRG (synergin gamma)
- CD6 (CD6 molecule)
- PKLR (pyruvate kinase L/R)
- TRAPPC13 (trafficking protein particle complex subunit 13)
- GPM6B (glycoprotein M6B)
- H2AC4 (H2A clustered histone 4)
- NR5A2 (nuclear receptor subfamily 5 group A member 2)
- GRK3 (G protein-coupled receptor kinase 3)
- STAT5B (signal transducer and activator of transcription 5B)
- PSME2 (proteasome activator subunit 2)
- OXCT1 (3-oxoacid CoA-transferase 1)
- WSB2 (WD repeat and SOCS box containing 2)
- H2BC5 (H2B clustered histone 5)
- BCAR3 (BCAR3 adaptor protein, NSP family member)
- COL2A1 (collagen type II alpha 1 chain)
- COBLL1 (cordon-bleu WH2 repeat protein like 1)

Set: CPC020 VCAP 24H-BRD-K15916856-10.0
